Organism: Homo sapiens
Source: Enrichr library Gene Perturbations from GEO
Set type: genes differentially expressed after knockdown, knockout, mutation or overexpression of the named gene
Resource: http://www.ncbi.nlm.nih.gov/geo/

Up-regulated or higher (342):
C1orf210, TPX2, FAXC, LYN, SRGN, PFKP, CCNB2, TNFAIP3, STC2, SNORD78, DUSP6, IGFBP7, TRIP13, TPST1, ADAMTS6, ZNF675, SLC26A2, GSTO1, TIMP1, HLA-B, CDK11B, CIP2A, QPCT, ELOVL4, DDX60,
TMEM38B, BOLA3, HOXA3, SLC19A2, CKS2, NUDT7, DENND2D, SLC39A8, ID1, IL13RA1, PCID2, CDCA2, OLAH, RFC4, AMZ2P1, SNORA19, CLTRN, PHLDA1, ACSL5, DCN, PRKAA2, GBP3, MAL2, ACTA2, LOC100131496,
ANKRD22, GPX8, FAP, SPDL1, SAT1, CSF1R, MYO1B, KRR1, RAC2, CXCL1, WDR5B, CTSV, PI3, LTF, CPM, C1R, STK17B, BFSP1, TAPBP, TFB1M, TREM1, TRAF3IP2, MT1HL1, PID1, CHI3L1,
LSM3, TIFA, SLFN5, IL1B, ABCC3, FOS, NEDD1, HS6ST1, EVI2B, MIR21, TCEAL1, PRR15L, KYNU, STAP2, GCH1, PTPRM, PP14571, RABL2A, MIR221, FCGR2B, ANKRD2, SHCBP1, RIDA, ECT2, ZNF790,
MLKL, IMMP1L, RNASE7, SPINK6, SEC22B, SERPINA1, GADD45A, AKR1B1, UBE2T, ITGA5, NPR3, PSMB8, LOC100129534, EPHX4, MIR124-2, RDH14, KDELR3, ANXA3, CENPV, USP54, ERCC2, F3, ASCL1, ELOVL7, ORM1,
FKBP10, FN1, NDUFAF7, INO80C, DNER, HEXA-AS1, SP110, CATSPER2P1, CD14, SLC16A6, SRPX2, ADSS1, SPX, LAPTM5, ACSL4, ARHGAP18, TFPI, SDCBP2, SOD2, CHML, H1-5, TMEM45A, SPINK5, ANAPC10, LCP1,
CCL20, SRPX, MTHFD2, GNA15, SNX10, CCNB1, HSD17B2, BRD3OS, ZNF503-AS2, OCLN, ZP3, GTF3C6, LOC100134822, MSANTD3, NT5E, PRSS8, KLHL5, S100A9, SLC39A14, TAF11, YARS1, SIL1, BAMBI, ZNF766, TSPAN5,
OCEL1, PPP3CC, PFN4, SNORD13P2, KRT7, RGPD6, ERBB2, MISO1, HBEGF, RUMY4, CLIC2, PDZK1IP1, CFH, VEGFC, EPOP, NRCAM, FANCG, TMEM170A, CDSN, IGHG1, ALDH1L2, GCSAM, TNFAIP6, IL33R, APOBEC3H,
GPRC5A, LDAF1, CCDC69, RGS2, NNMT, IFI44L, SNORD25, BAG2, TMC4, HLA-F, KRT81, TRMT11, ADAM21, CHST15, GGT5, AOX1, MELK, GLDC, LINC02901, MCTP1, PLSCR1, ANTXR2, IFI35, IFIT2, RAB27B,
SNORA62, RTCA, SERPINI1, IL18, TMEM40, CYP4X1, MACC1, GFPT2, CDH2, CGAS, AP1M2, GLRX, CNTN3, FZD4, AQP9, CFB, PHGDH, SERPINB1, DTL, MT1F, COQ10A, AGA, LMBR1L, EPCAM, UBD,
ST3GAL4, FBXO45, MARVELD1, S100A8, PCDHB5, MAP3K8, SAMSN1, LBH, CLDN1, DAPP1, DAB2, SPCS2, GK5, FANCD2OS, ANXA6, VCAN, DUSP4, PROS1, CDC6, IL1A, GPR141, MIR520B, FPR1, CXCL8, NCF1,
C1S, ASNS, LGMN, CIAO3, IL1R2, ME1, SAA1, ADPRM, RPS6KA2, SAA4, NBPF8, TSPAN1, PHLDB2, ARHGAP11B, PYGL, PMAIP1, CDK11A, CXADR, GSDME, HLA-J, TRANK1, BMAL2, SLC7A11, PLSCR3, AREG,
GRAP, SAA2, KLHL30, CAMK2N1, GULP1, SLC44A3, RAB27A, GOLGA8T, PITPNC1, CD68, CCDC59, LOC729461, CLDN7, SDR16C5, ETV5, AVPI1, SQOR, CCNB1IP1, TMSB4X, LOC157740, TMED10P1, GXYLT2, LAMB3, LOC100132356, SLC7A2,
SMOC1, POGLUT2, SLC31A1, P2RX4, TRIB1, PHYKPL, MECR, SARNP, FUT8, SPRY4, ARHGDIB, LTBP1, MLLT11, HMGB2, CASP6, IFIT3, GALNT15

Down-regulated or lower (258):
SNORA73A, VPREB3, ABLIM1, REXO1L2P, PRPS2, SELENOP, CES2, MIR3074, ADH1B, CYBRD1, SESN3, INTS4P1, ATOH1, ADH1C, GREB1, KRT4, VAV3, SEMA3C, GPR75, PRDM11, APOA1, LRRC37A4P, SLC7A5, IGDCC3, TERC,
PTPN14, FGFR3, SCGB1A1, SNORD3D, BDP1, AOPEP, CAMSAP3, NUAK2, RAC1, KAT6B, MIR3667HG, ZBTB42, PCDHB10, SLC2A14, PCDHA5, SNORD115-1, ATP6V1B1, DEPTOR, CYP4F3, OR2T34, SSBP3, OR7E5P, PPFIBP2, AQP3, KRTAP5-9,
PPL, FLJ36840, AHR, CILK1, USP17L2, GPX2, OR8G1, WNK1, LOC442132, ARID4A, MIR32, KASH5, DUX5, GPSM2, GH1, ICAM4, KIF27, KRTAP10-6, OR2L3, TMPRSS4, RAB11FIP2, TNS1, OR7E35P, AS3MT, REXO1L1P,
MAP3K12, IQGAP2, PIK3C2G, SH3PXD2A, SPDYE8, HAO2, OR4D10, KRT15, POTEM, TGFBR3, NPIPB5, DSC3, LOC100130876, CREBRF, ATP1B3, CDON, ARRDC3, TMPRSS11E, CD36, LY6G5B, RAB40C, CPEB4, ZNF185, GPNMB, OR7E125P,
C12orf75, ACSS1, RNASE13, ALG1L9P, H2BW4P, DLK2, MIR224, OR52K1, SNORD1C, MIR15A, ATP2B4, RAPGEFL1, TIGD4, ST6GALNAC2, SMG1, MIR23B, EPM2AIP1, GIT1, NSG1, SELENBP1, PXYLP1, ZNF487, TCAF1, BTG1, LRIG1,
KRT1, ROCK1P1, CXCL14, C1orf116, SERPINB13, CLU, PIK3C2B, IL1R1, CLTB, CGB5, FAM90A7, ALDH3A1, ZNF512B, FLJ44896, MIR185, PIR, ITPK1, HK2, CAVIN2, SPATA31A1, PGBD1, IGKV3-20, GPX3, TBC1D4, GRK3,
SSX6P, IFFO2, PTPN13, FLJ45950, SLC9A9, CYP4F12, POLR2J3, ADTRP, TMEM63C, SULF2, SEPT5-GP1BB, LOC100131581, PCDHA12, PAK3, USP17L6P, LMCD1, RBM41, HSD11B2, PRODH, DDX12P, DUX3, UNC5B, USP17L9P, TSHZ2, LOC84214,
IGHA1, SPDYE1, PRKCE, BAG1, GSTM4, ZMIZ1, GUSBP2, HMGCR, DST, SNORD115-24, ADH1A, MAOA, ELOVL5, DSP, TRAF1, IMPA2, CCDC177, PCDHB18P, KRT10, NPL, BAGE, PLXNB1, ZDHHC14, SLC2A1, ERVH-4,
SLC2A3, PPM1L, SCARNA22, TFAP2C, TMT1A, DEFA3, UGT2B7, ZDHHC22, TBC1D3F, CYP1B1, GAS5, NOTCH1, ACTR3C, TBX20, MIR197, PRICKLE1, CPA4, ZSCAN5B, SPRR3, AXL, INPP5A, TFCP2L1, UTRN, LOC100132005, OCR1,
DNAJC5G, PKD1P1, EPHB6, OR51V1, IL17RE, SLC6A17, SERPINB3, KCNIP3, ROR1, MIR152, SNORD115-9, PDCD4, S100A7, KRTAP5-3, DGKE, ETNK2, CT47A7, LRRN1, KIR2DL3, NXF2B, SNORD115-39, DOCK10, GABRE, ZNF595, KIR3DL2,
CRIP2, SRGAP3, RIPK4, SYTL5, LINC00328, TBC1D3B, RGPD3, RNU1-3

Gene list: ERBB2 OE human GSE37009 sample 2742
Study: GSE37009
